# EX229_MIA PaCa-2

Organism: Homo sapiens
Source: Harmonizome dataset Tahoe Therapeutics Tahoe 100M Perturbation Atlas
Set type: drug perturbation
Association: gene-drug perturbation associations by differential expression of gene following drug perturbation
Measurement: gene expression by RNA-seq

EX229 perturbation in MIA PaCa-2 cell line (Tahoe Therapeutics)

Increased expression (100):
HSP90AB1, ERRFI1, HSP90AA1, HSP90B1, TM4SF1, HSPA5, TXNRD1, CANX, SPAG9, CXCL8, MACF1, JUN, ERO1A, NPM1, FMNL2, GBE1, BIRC3, EEF2, HOOK2, JMJD1C, KCNMA1, HSPA9, P4HA1, EREG, RAI1,
SPTAN1, AHNAK, EZR, NUP58, ANXA1, SEC24A, CLTC, KMT2E, ARRDC3, HDAC9, HDLBP, HSPA8, P4HB, SCD, ITGB1, LDHA, KLF6, CALU, ZC3H11A, APLP2, CCDC47, YWHAZ, USP9X, DNAJC5, NAP1L1,
BZW1, GARS1, CAPRIN2, MYH9, HNRNPA2B1, BIRC2, YEATS2, EEF1A1, EMP1, KDM3A, PDIA4, HNRNPU, NBAS, TPM3, HSPD1, ZFAND3, SLCO1B3, NAMPT, PPP1R15A, COPA, FNDC3B, CALR, SYNCRIP, ENO1, TRIP12,
IQGAP1, HSPH1, GLS2, CRY1, ETS1, AFF4, CSNK1A1, RLF, YWHAE, DDIT4, HOMER1, PRKDC, ZBTB38, GPAT3, SON, CXCL5, PABPC1, ANO6, ZEB1, CORO1C, DSCAM, APP, DYNC1H1, TSC22D2, EIF4G1

Decreased expression (100):
- VIM (vimentin)
- TMSB10 (thymosin beta 10)
- PTMA (prothymosin alpha)
- MT2A (metallothionein 2A)
- TP63 (tumor protein p63)
- NFAT5 (nuclear factor of activated T cells 5)
- RPL35A (ribosomal protein L35a)
- FTL (ferritin light chain)
- POTEF (POTE ankyrin domain family member F)
- HLA-B (major histocompatibility complex, class I, B)
- IMMP2L (inner mitochondrial membrane peptidase subunit 2)
- RPL31 (ribosomal protein L31)
- RPL37A (ribosomal protein L37a)
- RPS8 (ribosomal protein S8)
- SEMA3A (semaphorin 3A)
- ACTG1 (actin gamma 1)
- CADM2 (cell adhesion molecule 2)
- RPS19 (ribosomal protein S19)
- RPLP1 (ribosomal protein lateral stalk subunit P1)
- RPL28 (ribosomal protein L28)
- GPRC5A (G protein-coupled receptor class C group 5 member A)
- RPS23 (ribosomal protein S23)
- RPLP2 (ribosomal protein lateral stalk subunit P2)
- HMGA1 (high mobility group AT-hook 1)
- RPS29 (ribosomal protein S29)
- RPS6 (ribosomal protein S6)
- RPL36 (ribosomal protein L36)
- EGR1 (early growth response 1)
- RPS25 (ribosomal protein S25)
- CD44 (CD44 molecule (IN blood group))
- RPL37 (ribosomal protein L37)
- SERPINA3 (serpin family A member 3)
- RPS10 (ribosomal protein S10)
- FTH1 (ferritin heavy chain 1)
- RPS13 (ribosomal protein S13)
- HLA-A (major histocompatibility complex, class I, A)
- RPS24 (ribosomal protein S24)
- ENO2 (enolase 2)
- SEMA3C (semaphorin 3C)
- RPS3 (ribosomal protein S3)
- TIMP2 (TIMP metallopeptidase inhibitor 2)
- IL1RAPL1 (interleukin 1 receptor accessory protein like 1)
- EFNA5 (ephrin A5)
- ZMYND8 (zinc finger MYND-type containing 8)
- RPL11 (ribosomal protein L11)
- RPL36A (ribosomal protein L36a)
- TNS3 (tensin 3)
- RPS17 (ribosomal protein S17)
- IFITM1 (interferon induced transmembrane protein 1)
- RPS27A (ribosomal protein S27a)
- IFI6 (interferon alpha inducible protein 6)
- EPHA4 (EPH receptor A4)
- TFDP2 (transcription factor Dp-2)
- ANKRD12 (ankyrin repeat domain 12)
- IFIT2 (interferon induced protein with tetratricopeptide repeats 2)
- SRGAP1 (SLIT-ROBO Rho GTPase activating protein 1)
- RPS12 (ribosomal protein S12)
- TSC22D1 (TSC22 domain family member 1)
- ZFP36L1 (ZFP36 like 1 zinc finger CCCH-type)
- RPS14 (ribosomal protein S14)
- ZDHHC14 (zDHHC palmitoyltransferase 14)
- DLG1 (discs large MAGUK scaffold protein 1)
- RPL38 (ribosomal protein L38)
- FOXK1 (forkhead box K1)
- CCDC91 (coiled-coil domain containing 91)
- ECE1 (endothelin converting enzyme 1)
- RPS15 (ribosomal protein S15)
- RPL9 (ribosomal protein L9)
- RPL34 (ribosomal protein L34)
- RPL19 (ribosomal protein L19)
- KLHL24 (kelch like family member 24)
- CMIP (c-Maf inducing protein)
- RPL7A (ribosomal protein L7a)
- WARS1 (tryptophanyl-tRNA synthetase 1)
- ISG15 (ISG15 ubiquitin like modifier)
- RPS27 (ribosomal protein S27)
- MT1E (metallothionein 1E)
- SERPINE1 (serpin family E member 1)
- RASSF8 (Ras association domain family member 8)
- DPYD (dihydropyrimidine dehydrogenase)
- TNRC6B (trinucleotide repeat containing adaptor 6B)
- TMSB4X (thymosin beta 4 X-linked)
- RPS21 (ribosomal protein S21)
- TP53 (tumor protein p53)
- EPB41 (erythrocyte membrane protein band 4.1)
- VDAC1 (voltage dependent anion channel 1)
- RPS16 (ribosomal protein S16)
- GAPDH (glyceraldehyde-3-phosphate dehydrogenase)
- RPS20 (ribosomal protein S20)
- EHBP1 (EH domain binding protein 1)
- RACK1 (receptor for activated C kinase 1)
- RPL26 (ribosomal protein L26)
- PARD3 (par-3 family cell polarity regulator)
- CLIP2 (CAP-Gly domain containing linker protein 2)
- TTC28 (tetratricopeptide repeat domain 28)
- PTPRF (protein tyrosine phosphatase receptor type F)
- RPS5 (ribosomal protein S5)
- PFN1 (profilin 1)
- ANKRD11 (ankyrin repeat domain 11)
- MT1X (metallothionein 1X)
